BRD-K55793776
Homo sapiens, Harmonizome dataset LINCS L1000 CMAP Chemical Perturbation Consensus Signatures

Set type: small molecule perturbation
Association: gene-small molecule associations by differential expression of gene following small molecule perturbation
Measurement: gene expression by L1000 assay

Increased expression (47):
HS2ST1, BTK, PAN2, RUVBL1, MCOLN1, SLC2A6, FCGR2B, PTGS1, BCCIP, GPRC5C, UIMC1, PLAU, RGS13, OLIG2, SASH3, GRB7, PAQR5, PCYT1A, MYOM2, KMO, TNFRSF13B, ZNF177, GHITM, FRK, KLRK1,
DAXX, CD22, BBS7, NUP62CL, CASP5, MS4A1, FCRL2, TMEM187, STMN4, LRPPRC, CTAGE9, TRIM36, MTHFD2L, TUBB1, TRNAU1AP, CD180, EGF, CLEC10A, GK3, RNF121, PTBP2, RPS6KA1

Decreased expression (30):
GNAS, PAFAH1B3, SSH1, OPRK1, GCGR, IKZF1, MYH10, PYGL, RAPGEFL1, COCH, TOR1AIP1, PNKP, SYCP2, C1RL, SERPINA6, SPHK2, AZGP1P1, TLR4, MT4, BRD7P3, PCLO, GPATCH8, CYP27B1, TTR, SERPINA10,
ANP32E, EVI5, RCVRN, RDH16, MT1X
